# Ppara agonist activation mouse GSE17250 sample 502

Organism: Mus musculus
Source: Enrichr library Gene Perturbations from GEO
Set type: genes differentially expressed after knockdown, knockout, mutation or overexpression of the named gene
Resource: http://www.ncbi.nlm.nih.gov/geo/

Up-regulated or higher (328):
Hsdl2, Acacb, Gpr39, Sgk2, Acat1, Hsd17b7, Creb3l3, Ffar4, Pdk4, Aldh9a1, Hmgcs2, Plin2, Pim3, Adprs, Rnf186, Tbrg3, Foxp1, Ifit1, Plat, Airn, Ets2, Ddx28, Acot1, Slc22a5, GM19270,
LOC100504120, Gm7444, Nr1i3, Speer1h, Tsen54, Ddb2, Dgkh, Supt3, Serpinb9h, Sult2a8, Tecpr1, Ivl, Tenm3, Tinagl1, Nceh1, Scyl2, Ifi204, Tmcc3, Krt23, Acads, Cpt1b, Vgll3, Zfp389, Casp8, Defb1,
Mapk1ip1, Ptp4a3, Fbp2, Tacc2, Snrk, Acaa1b, Smox, Hmox1, Pxmp4, LOC74457, Cyp4a31, Spin4, Slc25a30, Dhrs4, Llgl2, Tor3a, Adap2, Cpt2, Mob3b, Rpia, Acadvl, Tent4b, Tlcd5, Nfic, Eprn,
Fcgrt, Serpinb9, Lepr, Hmga2-ps1, Mttp, Lpcat3, Ephx2, Ddhd2, Gm20621, G0s2, Prune1, Etfb, Cyp4f15, Hgh1, Slc25a42, Ifi202b, Chrna2, LOC102639841, Mx2, Ptges, Ralgapa2, Ect2, Arhgap6, Tubb2a-ps2, Polr1b,
Acaa1a, Cldn23, Nt5dc2, Myo5a, D15Wsu126e, Adra2a, Fgf21, Slc16a3, AA763515, Impa2, Cd36, AI506816, Cdcp1, Eci2, Enc1, Rapgef5, Ccl5, 4930579G24Rik, Zfp40, Igf2bp2, E030030I06Rik, Papss2, Abhd6, Trim25, Zcchc10,
Ces1d, Aldh3a2, Decr1, Acox1, Cyp4f41-ps, Ppp2r2d, Ces2c, Serinc2, Ate1, Ppargc1b, 9130221J17Rik, Riox1, Grpel2, D3Ertd711e, Iigp1, 4122401K19Rik, Hadha, Eeig1, Sox9, Rin2, Abcb4, Cd14, Plbd1, Cep170, Rsad2,
Dusp5, Agpat3, Acadl, Susd1, Cyp2j5, Etfdh, D10Ertd638e, A630072M18Rik, Cyp4a14, Las1l, 4833406M21Rik, Acot4, 2510019K15Rik, Ear12, Pwp2, Slc27a2, Dot1l, Retsat, Baiap2l1, Pex11a, Gpam, Qser1, Dpys, Klf4, Eci3,
E330018D03RIK, Cidea, Oxsr1, Ppm1h, Gpat3, Gm19696, Zbp1, Fam13a, Klf11, Rab15, Cda, Tmem125, Tmtc2, Ehhadh, 2010204K13Rik, Ctif, Acsl1, Plin5, Myd88, Elmod3, Glrx, Hsd17b4, Acot3, Bpgm, Tectb,
Rgcc, Lgals4, Rab30, D16Ertd472e, 4833422C13Rik, Pnpla2, Glul, Acaa2, Oplah, Chkb, Serpinb9g, Abhd1, NAT6, Vwa8, Nle1, Cpt1a, Lmo4, Cdk18, 1300002E11Rik, Mmd, Meiob, Hif1a, Klf10, 4931408D14Rik, Mlycd,
Slc35g1, Ech1, Hadhb, Acot5, Inhbe, Ddx60, Rab9, Vnn1, Myom1, Tnip1, Mef2d, H2-Q6, Pctp, Slc25a20, Ucp2, Acot12, 6530403G13Rik, Slc25a34, Eci1, St14, Zc3h8, Timm9, Acot2, Fabp2, Aspg,
Mapre3, Mgll, 4833417J20Rik, Qpct, Tmprss11f, 9630019E01Rik, Hyal1, Frk, Galnt2, Adtrp, Dubr, Dennd2b, Crat, Polr1g, 1110002E22Rik, Mogat1, Lamb3, Chd3, Sertad4, Serpinb9d, A2m, Cachd1, St3gal5, Tdo2, Hsd17b11,
Pbld1, Col4a2, Alpl, 5730406G12Rik, Tdrp, Sdccag8, Oasl2, Cmbl, Sdcbp2, Ly6d, Nipal2, BC062258, Lrp5, G6pc1, Cox6b2, Prrg4, Ppcs, Bach2, Fosl1, Slc25a22, Foxa1, Map2k2, Hacd3, Crot, Gm6658,
Lipe, Pllp, Angptl4, Ctse, Bmal2, AI043046, Clp1, Abcd3, Adck2, Tmem184a, Fabp1, Zfp821, Map3k8, Lpin2, Chn2, Hilpda, Slc30a10, Cyp4a12a, BC024137, 4633401B06Rik, Lrfn3, Iba57, Paqr9, Txnip, Zfp446,
Cidec, Sgms1, Acad11

Down-regulated or lower (269):
Tgtp1, Cth, 4931414P19Rik, Bhmt, Vasn, Igfbp1, Agfg2, Vmn1r48, Ttc36, Abcg5, F13b, Cdkn3, Hc, Fam25a, Cish, Gckr, Sgk1, C4bp, Cst6, Sec16b, Mkrn2os, Macroh2a2, Hoga1, Sec14l4, Cyp7a1,
Prr16, Bhmt2, Rbp1, Sdf2l1, Ngef, Cyp2c39, Ppp4r4, Fggy, Ppp1r3b, Ogfrl1, Angptl8, Manf, 2900009J06Rik, Slc17a2, 4930406D14Rik, Entpd8, Akr1b8, Egr1, Slc10a1, Zmat1, Gsap, Slc46a3, Slc25a38, Adamtsl4, Slc10a2,
B3galt1, Cxcl2, Mt4, Akr1c20, Tkfc, Ankrd37, Treh, Serpinb6b, Tbcel, Cfhr2, F630007L15Rik, Cyp39a1, C6, Egr2, Nedd9, Npy, Tmem14a, Tcim, Slc35d2, Slc37a4, Sult1d1, Bok, Piga, Slc16a12, Kcnj8,
Timd2, Bcl6b, Irx3, Map2k6, Sh2d4a, A930024E05Rik, Zfand4, Kcnn2, Ifi47, BC025446, Gsdmd, Slc17a1, Steap4, 4930432B10Rik, Akr1c14, Slco1b2, Smim22, Crp, Cdkn2d, Tesk2, Blm, Omd, Ercc6, Srd5a2, Gnmt,
Rtp3, Ccdc25, Aldh4a1, Mob3a, Tnfaip8l1, Txndc16, Foxa3, Sdr9c7, Lrrc3, Ahsg, Slc22a29, Sh2d3c, H2ac23, Stamos, Col15a1, Gfra1, Limd2, Baat, Cyp2c68, 9030619P08Rik, Hal, Proz, D330040H18Rik, Serpina12, Mccc2,
Usp43, Tlr2, Slc3a1, Aass, Pfkfb1, Csrp3, Oxct1, Romo1, Sertad3, Bex2, Slc7a2, D17H6S56E-5, Slco1a4, Cps1, Selenoo, Nab2, Gm19589, Gpld1, Ivd, Abca8b, Serpinf2, Plce1, Prodh, Sult1e1, Fmo1,
Kctd11, Mocs1, Tbc1d2b, Fam107a, Slc16a7, 3110009E18Rik, Cyp3a11, Gchfr, Slc17a3, Ypel2, Tsc22d3, Fam47e, B4galnt1, Tedc2, Enpp3, Slc51b, Megf9, Gmppb, AW549877, Bmp4, Slc22a27, Zfp385b, Slc2a2, Serpinb2, Bambi,
Ccnf, 2200002D01Rik, Ugt2b37, Sult1b1, Ahr, Pdp1, 1700012D01Rik, Lect2, Igfbp3, Spata2l, Abca6, Cyp17a1, Krt20, Zfp764l1, Zfp455, Cbs, Serpina5, Klkb1, Crim1, Gm19439, Rgs2, AI195470, H4c8, Hsd3b6, Pth2r,
Bicc1, Mxd1, Epha1, Cdo1, Hao1, Sult1a1, 0610005C13Rik, Dusp4, Ikbke, Nox4, Ldhd, B3galnt1, Ncapg2, Cyp2b10, Cbln3, Junb, 2010315B03Rik, S100a6, Porcn, Scara5, Snord104, Tmem38a, Dcxr, Tmem256, 6030498E09Rik,
Spink1, Ggt6, Sult1c2, Rdh9, Arrdc3, Cd28, Tat, Arhgef19, Adrb2, Ppargc1a, Cited1, Psmb9, Svip, Asb11, Nradd, Acnat2, Ehbp1, Pparg, Plpp3, Tgfbr1, Mt1, Gm39079, Serpina10, Saa4, Glis3,
Serpina4-ps1, Tstd1, Tafa2, Irf5, F11, LOC102635290, Pls1, Acadsb, Pah, Cyp2r1, BC048546, Aldh8a1, Pet100, Cyp3a25, N4bp2l1, Serpind1, Ppp1r3c, Cpn2, Igfbp4

Study: GSE17250
